# Stabilization Counteracts Hmsc Articular GSE145019 3

Organism: Mus musculus
Source: Enrichr library RNAseq Automatic GEO Signatures Mouse
Set type: genes differentially expressed between conditions of a GEO RNA-seq study

Up-regulated or higher (250):
Lyst, Armc9, Gm15590, Ablim3, Vldlr, Ncstn, Nrg1, Chpf, Slc7a11, Atp1b1, Mlec, Rpn1, Pde4dip, Edem1, Canx, Col1a2, Gm2423, Rdh10, Amigo2, Sema3c, Setx, Fkbp14, Epas1, Gm12015, Rnf41,
Foxf1, Gars1, Dner, Prss12, Ccnd1, Crim1, Sparc, Tbx2, Ncoa7, Pdia6, P4ha1, Rai14, Ankrd1, Suco, Pamr1, Pdia3, Hspa5, Sema3a, Manf, Qsox1, Nbeal1, Ext2, Tanc1, Magt1, Fgf2,
Cdkn1a, Eef1a2, Sel1l, Snca, Surf4, Heph, Slit3, Nfe2l1, Nucb1, G6pdx, Loxl2, Piezo2, Dpysl3, Smurf2, Pappa, Calr, Colgalt1, Aldh1l2, Cdc50a, Tfe3, Nars1, Col7a1, Gfra1, Rftn1, Eef1a1,
Xbp1, Txnrd1, Hspa9, Clptm1l, Uqcc6, Atp2a2, Ganab, Ftl2-ps, S1pr3, Itgb5, Mtmr4, Galnt6, Hyou1, Derl2, Homez, Rtn4, Rasgrf2, Pdia4, Otud5, Col5a1, Eef2, Ckap4, Ell2, Creb3l1, Cebpb,
Tmed7, Tars1, Msto1, Npas2, Zc3h12c, Tent5a, Sdf2l1, Stk32b, Azin1, Fstl1, Lurap1l, Eif4a2, Thbs1, Ctsc, Zc3h7b, Hsp90b1, Selenok, Creld1, Gm12138, Chac1, Dnajb9, Rps19, Tpp2, Mcfd2, Lamb2,
Nid2, Tmem50b, Gpc1, Crtap, Col4a5, Spcs3, Wnt5a, Tmed10, Tns3, Zfpm2, Plod1, Emc1, P4hb, Rpn2, Dkk3, Dio2, Eef2k, Itga2, Wls, Plod3, Trhde, Atosb, Ddit4, Slc43a2, Slc7a14,
Sfrp1, Eprs1, Mmp2, Ftl1-ps2, Aars1, Slc38a1, Ddit3, Calu, Lamc1, Igfbp5, Sdf4, Mylk, Nt5c2, Wars1, Slc7a5, Lratd1, Dnajb11, Atp8b2, Itgav, Clstn2, Lpar1, Hspg2, Serpinh1, Adamts19, Ubc,
Slit2, Cask, Zfp804a, Tmed3, Eif2s2, Mthfd2, Herpud1, Pde5a, Tmem158, Sema5a, Prdx4, Plau, Nomo1, Ywhaq-ps3, Itga5, Rhobtb3, Stmn2, Slc38a2, Uap1, Vcp-rs, Edem2, Oxtr, Fth1, Erp44, Pik3cb,
Lox, Hipk2, Chpf2, Prnp, Sqstm1, Serpine1, Nus1, Mme, Emc7, Ergic3, Cd44, Sec61a1, Rcn1, Tgfbi, Syvn1, Ppib, Gfpt1, Sod2, Gtpbp2, S100a6, Shmt2, P3h1, Dnajc3, Hdlbp, Stt3a,
Asns, Ddost, Nid1, Ostc, Ptx3, Neto1, Nptx1, Clec11a, Lman2, Slc1a5, Col4a6, Pcdh9, Slc33a1, Ptchd4, Fzd7, Adam23, H2-T25, Tmem59, Atf4, Pld3, Srpx, Tfap2a, Ssr2, Cd81, Txndc5

Down-regulated or lower (250):
Abl1 Abl2 Ackr3 Actb Actg-ps1 Actg1 Actg2 Adam12 Adamts15 Adgrl2 Aebp1 Afap1 Ahnak Alkbh1 Amotl1 Anln Arhgap11a Arhgap29 Aspm Ass1 Asxl1 Atp11c Auts2 Axl Bcor
Bgn Bnc2 Ccbe1 Ccdc80 Ccn1 Ccni Cd63 Cdh10 Cdh11 Cdh6 Cdk14 Chd3 Clasp2 Clock Col11a1 Col12a1 Col16a1 Col1a1 Col6a3 Cpa4 Cpeb2 Creb3l2 Csrp1 Ctdsp2-ps Cxcl12
Dchs1 Dgki Dkk2 Dlc1 Dock10 Dock4 Dusp4 Dysf Ebf1 Ebf2 Edil3 Efna5 Egr1 Enc1 Enpp2 Epha7 Erc1 Ezh2 Fat3 Fbn2 Fcho2 Fhl1 Fign Flna Flnb
Fmnl2 Fn1 Fnbp1l Fos Foxc1 Foxc2 Foxd1 Foxp1 Foxp2 Frmd4a Fst Fzd4 Gdf5 Gfpt2 Gm14892 Gm15725 Gm18980 Gm37486 Gm3851 Gm5424 Gm8399 Gm9385 Grk5 H2af-ps2 H2aj
H2ax H2bc14 H3c11 H3c13 H3f3a H3f3b H3f4 H4c12 H4c17 Hapln1 Hes1 Hic1 Hmgb1 Hmgn2 Hnrnpa1 Hnrnpa2b1 Hnrnpm Hnrnpr Htra1 Id4 Ier5l Igfbp2 Igfbp3 Igfbp4 Irf2bpl
Itga6 Itgb4 Kcnma1 Kcnt2 Kif23 Klf6 Krt7 Krt79 Ksr1 Lama4 Ldha-ps Lgr4 Lmnb1 Ltbp1 Man2a1 Map1b Map3k9 Marcks Mcm3 Mcm6 Meis2 Mest Met Mn1 Mybl1
Myh10 Myh9 Nav1 Ndst1 Nefm Neto2 Nfib Nhsl2 Nr1d2 Nr2f1 Nr2f2 Nrp1 Nsd2 Ntn4 Ntng1 Paip2 Pcdh17 Pcx Pdgfc Pdlim7 Peli1 Pias2 Pim1 Pkdcc Pknox2
Plekha2 Plekha5 Plp1 Plpp3 Pls3 Prdm8 Prrx1 Prss23 Ptms Pttg1 Tns1 Qki Rarb Rgs4 Rin2 Ror2 Rora Rpl34-ps2 Runx1t1 Runx2 S100a10 Satb1 Scd3 Sdc2 Septin11 Sesn3
Sgk1 Shb Shisa2 Six1 Six2 Skida1 Slc22a23 Slc4a4 Slitrk5 Smc4 Sned1 Socs3 Socs5 Sox11 Sptbn1 Ssbp3 Stat6 Stk17b Stmn1 Stxbp5 Svep1 Svil Synj2 Tagln Tagln2
Tanc2 Tcf7l2 Tcp11l2 Tenm2 Tenm4 Tgfb2 Tgfbr1 Thbs2 Tmpo Tmsb4x Tnc Top2a Tpm1 Vegfa Vgll3 Wwtr1 Ywhae Ywhaq Zfhx3 Zfhx4 Zfp36l2 Zfp462 Zfp608 Zic2

Study: GSE145019
